Organism: Homo sapiens
Source: Enrichr library LINCS L1000 Chem Pert
Set type: genes differentially expressed after treatment with a drug or compound
Resource: https://clue.io/

Up-regulated or higher (38):
- PDE8B (phosphodiesterase 8B)
- PCOLCE2 (procollagen C-endopeptidase enhancer 2)
- CXCL5 (C-X-C motif chemokine ligand 5)
- MT1E (metallothionein 1E)
- ANKRD36B (ankyrin repeat domain 36B)
- IDO1 (indoleamine 2,3-dioxygenase 1)
- CXCL2 (C-X-C motif chemokine ligand 2)
- CXCL14 (C-X-C motif chemokine ligand 14)
- LOX (lysyl oxidase)
- POSTN (periostin)
- FHL1 (four and a half LIM domains 1)
- TENT5A (terminal nucleotidyltransferase 5A)
- HP (haptoglobin)
- WASF3 (WASP family member 3)
- CKS2 (CDC28 protein kinase regulatory subunit 2)
- CPE (carboxypeptidase E)
- NQO1 (NAD(P)H quinone dehydrogenase 1)
- SCML1 (Scm polycomb group protein like 1)
- PRKCB (protein kinase C beta)
- RPL31 (ribosomal protein L31)
- RPS27L (ribosomal protein S27 like)
- COL4A5 (collagen type IV alpha 5 chain)
- LMO3 (LIM domain only 3)
- COLEC12 (collectin subfamily member 12)
- MAP3K8 (mitogen-activated protein kinase kinase kinase 8)
- ZNF91 (zinc finger protein 91)
- ANKRD10 (ankyrin repeat domain 10)
- CFB (complement factor B)
- FGF13 (fibroblast growth factor 13)
- XIST (X inactive specific transcript)
- PLIN2 (perilipin 2)
- CXCL9 (C-X-C motif chemokine ligand 9)
- SPR (sepiapterin reductase)
- AKR1C3 (aldo-keto reductase family 1 member C3)
- GAL (galanin and GMAP prepropeptide)
- SOX9 (SRY-box transcription factor 9)
- PLCB1 (phospholipase C beta 1)
- SLC15A2 (solute carrier family 15 member 2)

Down-regulated or lower (27):
DRC9, TACSTD2, EDN1, ARHGDIB, SRGN, PSPH, KRT15, THBS1, TBP, KIF5C, IFITM1, FGFR3, ITK, LYPLA1, AQP3, KRT7, CHIC2, FPGS, KRT18, GPR171, GPATCH8, PICALM, KLRB1, KRT23, CCN2,
UFM1, DHRS2

Gene list: LJP005 HS578T 3H-HG-5-113-01-3.33
